Organism: Homo sapiens
Source: Harmonizome dataset LINCS L1000 CMAP CRISPR Knockout Consensus Signatures
Set type: gene perturbation
Association: gene-gene associations by differential expression of gene A following perturbation of gene B
Measurement: gene expression by L1000 assay

Increased expression (248):
MEF2C IKZF1 E2F2 MAGEA3 MTUS1 XIC NID2 MYBPC1 GATA6 RHOBTB3 SRPX MAGEA12 ALDH1A1 TFF1 SYNM MGP DNAJA3 DKK1 GATM IFI27 APOD COL15A1 DCHS1 ABCA8 CCNA2
PDGFRA TCF4 TM9SF3 AZGP1 GOLM1 TSPAN8 MYOF LOXL2 PLA2G2A NTRK2 KLHL41 KLK11 KIF20A MAGEA1 STK10 SELE DLK1 GBP1 MAGEA4 TTN CYP26B1 ADGRG6 CD40 MMRN1 EFEMP1
NRN1 SOX9 SGCE PEG10 MARCHF3 TMSB15A ANGPT2 COL6A2 CNN3 EPB41L3 ALDH1A3 PXDN HOXC6 FABP5 AKAP12 GJA1 RGS5 HS3ST1 COL5A2 FCGBP PKIA TM4SF4 MYOZ2 CCN2 MAP7
PCDH9 IRS2 TNFAIP2 ID3 GRK5 HSPB8 DCN CHPT1 LEF1 CXCL5 CAV2 AGR2 PAPSS2 TFF2 GSTA1 DRC9 SERPINB9 TFF3 MEIS2 GALC SLC39A14 REEP1 TBX3 MEOX2 SHOX2
LAMC1 PMM2 CFH ANXA3 CEP55 TCN1 ADI1 FSTL1 COL4A3 FABP7 CKM PDGFD LAMA4 HTRA2 DDR2 PLK2 SOBP CXCL10 FMOD CHST15 HHEX MX1 NAV3 ABCA6 TNNI1
JAM3 GNG11 CDH5 MAP3K5 C1QA SFRP1 OGN NEAT1 DMD SPEN SCRG1 MID1 WWTR1 PACSIN2 NLGN4X PBX3 GALNT7 SLN SPRY2 MYL1 H1-10 TMEM255A NEK9 PTHLH SORBS3
RET C1R KIF18B APOLD1 RTN2 HSPA5 ALOX5 PDLIM3 DSG1 SYNPO2L CDK5RAP3 MYOT PIP SCN3A SSX1 ZSCAN18 ARGLU1 HSD17B2 LGALS13 TLE4 PBX1 GSTA4 GSDMB CA3 PAX6
CD14 CSRP3 THBS4 IGF2BP3 PTPRZ1 RFTN1 MB PGF GOLGA8H DTNA PILRB GPX3 LGALS4 ACTA1 NOVA1 FXYD5 RUNX1 PLAAT3 TMEM147 COL2A1 FERMT2 GAS1 NKX2-2 FABP4 ADD3
COLEC11 ARHGAP29 FMO1 ZEB1 PARP12 SNX10 CPS1 HMGCS1 MYL2 RNPS1 SOX10 LOC730101 SERPINB4 RIN2 CLGN PKIG GNA11 PLCXD1 CHAC1 CXCL1 C7 MAGEB2 PRAME WLS GBP2
SMPX RRAGD ZBTB20 DSC2 TFAP2C HCLS1 PTGIS SRSF1 ZFPM2 UBE2S CENPE MGST2 LUC7L3 SAV1 GATA4 TFPI2 SEMA6A CASQ2 IL13RA2 ANGPTL2 OLFML1 EN1 PDE4B

Decreased expression (249):
TXNDC9, SNAP25, AKR1C3, AKR1C2, AQP3, PUF60, CD9, AKR1C1, S100A2, CXADR, SERPINA1, EMX2, NELL2, CEMIP, ESR1, CHP1, EPHX1, BID, CYP4B1, AK4, CPA3, CSTA, SELENBP1, CYP1B1, S100A9,
ABHD4, PLCB1, SELENOP, NVL, STAP2, DHCR24, CDH6, PAK1, THBS1, DENND1B, KDM5D, PTGER3, TUBA4A, DUSP2, ANPEP, THY1, SPOCK2, KRT5, PTPRO, TXN, HBD, BTG3, TGFA, IFITM1, VSNL1,
SMYD2, IARS2, ORC4, WT1, FOLR1, TMT1A, SLC30A1, UXS1, WFDC2, CD52, PRR7, CES1, NFKBIE, HLA-DQA1, KCTD14, ASS1, SLC4A1, S100A8, SPTSSA, EIF1AY, LGALS3, RPS4Y1, MPO, SYT1, PYCARD,
TACSTD2, DACH1, COQ8A, SCNN1A, CRYM, ALAS2, SCGB1A1, METRN, YWHAB, ELF3, FZD5, SEMA4C, LDOC1, SQLE, ATP2B1, GPR137B, LIPT1, SLC15A2, CLDN10, AHSP, SPON1, SYBU, STK26, RAMP1, MT1F,
SORL1, SFTPC, FCER1A, EYA2, DUSP6, PSMD14, RNH1, EPS8, NRGN, NQO1, RASGRP1, OSBPL8, LAMB3, NDRG1, ACVR1, SFN, PDZK1IP1, MICAL2, PPIG, PENK, TFDP2, SIRT3, HSD11B2, TTC9, CRYBG1,
DSP, CYP27B1, DNAJC15, DHRS9, CD46, RAB21, TBX2, SS18L2, GRINA, EAPP, CHKB, H2AC6, AQP9, TMEM131, TNFSF13, MMP7, ALCAM, SLC38A1, NR1H2, CD74, LRRFIP1, TMEM126B, MAP2K1, MAN1A1, KRT17,
MDFIC, DENND2D, PCSK1N, CA12, NEDD4L, REPS2, AK5, MIOS, TRAF5, ZBTB1, IER3IP1, METTL5, SLC38A2, SEZ6L2, RNF43, RAB11FIP2, CRIP2, PGC, HNMT, INHBA, TXNL4B, USP7, PLEKHF2, SLC25A38, LEPROT,
GRB7, STIMATE, RAI2, NCKAP1, DMTN, APOBEC3G, NEFH, STXBP2, MAIP1, STMN2, PITPNC1, MRS2, FTH1, LSM5, LPXN, SEPTIN10, EEF1E1, PHLDA2, KLRB1, EIF5B, FGG, SLC34A2, ITGA4, PCP4, ZNF185,
CLEC4A, OSBPL10, LBH, CDH1, MREG, APOC1, RIPK4, HAT1, SLC25A14, CLDN3, KCNAB2, CIAO3, CD3D, SINHCAF, ADAM9, SRD5A1, SMAD7, EPHB6, RPA3, MT1G, CNIH4, MAST3, UBE2V1, BPIFA1, PF4,
DDN, PPL, STEAP1, NRIP3, GDF3, TXNIP, ARL4A, UBE2E3, RARRES2, CAPG, ICA1, MAOA, PYGB, SOSTDC1, THEM6, CTNNB1, DNMT3A, TUBB6, TPSAB1, PDCD10, THOC7, ADRA2C, LYPD1, DEAF1

Set: MRGPRX1
MAS-related GPR, member X1.  (NCBI Entrez Gene Database, 259249)
Link: https://ncbi.nlm.nih.gov/gene/259249
